# CRCGN014_HEPG2_24H:N01

Organism: Homo sapiens
Source: Harmonizome dataset Carcinogenome Chemical Perturbation Carcinogenicity Signatures
Set type: small molecule perturbation
Association: gene-small molecule perturbation associations by differential expression of gene following small molecule perturbation
Measurement: gene expression by L1000 assay

disodium 4-amino-3-((e)-{4'-[(e)-(2,4-diaminophenyl)diazenyl][1,1'-biphenyl]-4-yl}diazenyl)-5-hydroxy-6-[(e)-phenyldiazenyl]-2,7-naphthalenedisulfonate 20.47 um perturbation at 24 h in HEPG2 (Carcinogenome)

Increased expression (97):
KCNK1, TIAM1, MYLK, ABCC5, UBQLN2, E2F2, ATP11B, CXCR4, SLC27A3, XPNPEP1, DYNLT3, GSTZ1, MAP7, DYRK3, HEBP1, SATB1, HLA-DRA, BACE2, JADE2, GPER1, CSK, NR3C1, NUDT9, CXCL2, SNAP25,
LAGE3, CDPF1, MLLT11, CCL2, CARMIL1, CIAO3, MNAT1, CCNF, MAMLD1, C2CD2, INPP4B, NOTCH1, ADRB2, EPHA3, SFTPB, PCDHB11, RPP38, LTBP1, MAP3K20, HERC6, PNKP, ABHD6, CHMP6, DCUN1D4, ADGRE5,
MINDY1, SQOR, TIMM22, CLPX, PEX11A, SMIM40, NSDHL, DNMBP, VAV3, CASP2, RELB, BCAS1, IDE, PHKG2, PPARG, MRPL30, MMP1, TBC1D3G, GATA3, MICALL1, TCP11L1, FPGS, IL3RA, XYLT2, KAZALD1,
MAP6D1, BLTP3B, MAGEA1, RRS1, MICA, SGCB, AMDHD2, IL13, CDC45, BMP8B, FGFR3, VIPAS39, ANKRD49, SIPA1L1, TULP4, CGRRF1, DCUN1D1, LRRC42, SLC36A1, KDM5C, EPHB2, SLC25A14

Decreased expression (84):
- LDHD (lactate dehydrogenase D)
- SLC7A5 (solute carrier family 7 member 5)
- HSD17B11 (hydroxysteroid 17-beta dehydrogenase 11)
- DSG2 (desmoglein 2)
- DNAJA3 (DnaJ heat shock protein family (Hsp40) member A3)
- DUSP6 (dual specificity phosphatase 6)
- TARBP1 (tRNA guanosine 2 -O-methyltransferase TARBP1)
- CCNB1 (cyclin B1)
- IDH1 (isocitrate dehydrogenase (NADP(+)) 1)
- IARS2 (isoleucyl-tRNA synthetase 2, mitochondrial)
- TLE1 (TLE family member 1, transcriptional corepressor)
- PCNA (proliferating cell nuclear antigen)
- ZMIZ1 (zinc finger MIZ-type containing 1)
- PKIG (cAMP-dependent protein kinase inhibitor gamma)
- CDKN1B (cyclin dependent kinase inhibitor 1B)
- LSM5 (LSM5 homolog, U6 small nuclear RNA and mRNA degradation associated)
- GTPBP8 (GTP binding protein 8)
- STUB1 (STIP1 homology and U-box containing protein 1)
- HERPUD1 (homocysteine inducible ER protein with ubiquitin like domain 1)
- COG7 (component of oligomeric golgi complex 7)
- ABL1 (ABL proto-oncogene 1, non-receptor tyrosine kinase)
- HACD3 (3-hydroxyacyl-CoA dehydratase 3)
- CHMP4B (charged multivesicular body protein 4B)
- NUP93 (nucleoporin 93)
- NCK1 (NCK adaptor protein 1)
- GOLT1B (golgi transport 1B)
- CDC20 (cell division cycle 20)
- C2CD5 (C2 calcium dependent domain containing 5)
- TUBB6 (tubulin beta 6 class V)
- SLC5A6 (solute carrier family 5 member 6)
- PEG10 (paternally expressed 10)
- CCDC86 (coiled-coil domain containing 86)
- LAP3 (leucine aminopeptidase 3)
- RPIA (ribose 5-phosphate isomerase A)
- KDM3A (lysine demethylase 3A)
- NUP85 (nucleoporin 85)
- HAT1 (histone acetyltransferase 1)
- ITFG1 (integrin alpha FG-GAP repeat containing 1)
- MRPS2 (mitochondrial ribosomal protein S2)
- PPP2R3C (protein phosphatase 2 regulatory subunit B''gamma)
- CNDP2 (carnosine dipeptidase 2)
- PPP2R5E (protein phosphatase 2 regulatory subunit B'epsilon)
- PLIN2 (perilipin 2)
- ZDHHC6 (zDHHC palmitoyltransferase 6)
- PLK1 (polo like kinase 1)
- NT5DC2 (5'-nucleotidase domain containing 2)
- PGAM4 (phosphoglycerate mutase family member 4)
- MRPS16 (mitochondrial ribosomal protein S16)
- SNRPE (small nuclear ribonucleoprotein polypeptide E)
- PUF60 (poly(U) binding splicing factor 60)
- RGS2 (regulator of G protein signaling 2)
- PCCB (propionyl-CoA carboxylase subunit beta)
- POLR2I (RNA polymerase II subunit I)
- AKR7A2 (aldo-keto reductase family 7 member A2)
- ACAA1 (acetyl-CoA acyltransferase 1)
- GGA3 (golgi associated, gamma adaptin ear containing, ARF binding protein 3)
- LOC107986346 (mitochondrial import receptor subunit TOM7 homolog)
- ARL2 (ARF like GTPase 2)
- NRIP1 (nuclear receptor interacting protein 1)
- FSTL1 (follistatin like 1)
- SLC35F2 (solute carrier family 35 member F2)
- IRS2 (insulin receptor substrate 2)
- PAM16 (presequence translocase associated motor 16)
- UGDH (UDP-glucose 6-dehydrogenase)
- OXSR1 (oxidative stress responsive kinase 1)
- ADORA2B (adenosine A2b receptor)
- ARL6IP1 (ARL6 interacting reticulophagy regulator 1)
- NGRN (neugrin, neurite outgrowth associated)
- FN1 (fibronectin 1)
- KARS1 (lysyl-tRNA synthetase 1)
- JMJD6 (jumonji domain containing 6, arginine demethylase and lysine hydroxylase)
- LYPLA1 (lysophospholipase 1)
- EVI2B (ecotropic viral integration site 2B)
- LMO2 (LIM domain only 2)
- FCGBP (Fc gamma binding protein)
- GNAS (GNAS complex locus)
- EIF3CL (eukaryotic translation initiation factor 3 subunit C like)
- TOMM20 (translocase of outer mitochondrial membrane 20)
- CETN3 (centrin 3)
- RBM34 (RNA binding motif protein 34)
- SUCLG2 (succinate-CoA ligase GDP-forming subunit beta)
- SAP30BP (SAP30 binding protein)
- MT1F (metallothionein 1F)
- IMMT (inner membrane mitochondrial protein)
